# LJP009 A375 24H-XMD-1499-10

Organism: Homo sapiens
Source: Enrichr library LINCS L1000 Chem Pert
Set type: genes differentially expressed after treatment with a drug or compound
Resource: https://clue.io/

Up-regulated or higher (84):
- AACS (acetoacetyl-CoA synthetase)
- ACAT2 (acetyl-CoA acetyltransferase 2)
- ACLY (ATP citrate lyase)
- ALDOC (aldolase, fructose-bisphosphate C)
- ALOX15B (arachidonate 15-lipoxygenase type B)
- BZW2 (basic leucine zipper and W2 domains 2)
- CAVIN3 (caveolae associated protein 3)
- CCND1 (cyclin D1)
- CCP110 (centriolar coiled-coil protein 110)
- CD55 (CD55 molecule (Cromer blood group))
- CEACAM6 (CEA cell adhesion molecule 6)
- CETN2 (centrin 2)
- CLIC3 (CLIC family member 3)
- CSRP1 (cysteine and glycine rich protein 1)
- CST6 (cystatin E/M)
- CYP51A1 (cytochrome P450 family 51 subfamily A member 1)
- DHCR24 (24-dehydrocholesterol reductase)
- DHCR7 (7-dehydrocholesterol reductase)
- DHRS2 (dehydrogenase/reductase 2)
- DUSP10 (dual specificity phosphatase 10)
- EBP (EBP cholestenol delta-isomerase)
- ELOVL6 (ELOVL fatty acid elongase 6)
- ERG28 (ergosterol biosynthesis 28 homolog)
- FADS1 (fatty acid desaturase 1)
- FADS2 (fatty acid desaturase 2)
- FASN (fatty acid synthase)
- FDFT1 (farnesyl-diphosphate farnesyltransferase 1)
- FDPS (farnesyl diphosphate synthase)
- FN1 (fibronectin 1)
- FUT8 (fucosyltransferase 8)
- GLRX (glutaredoxin)
- GPRC5A (G protein-coupled receptor class C group 5 member A)
- HACD1 (3-hydroxyacyl-CoA dehydratase 1)
- HGF (hepatocyte growth factor)
- HMGCR (3-hydroxy-3-methylglutaryl-CoA reductase)
- HMGCS1 (3-hydroxy-3-methylglutaryl-CoA synthase 1)
- HMOX1 (heme oxygenase 1)
- HSD17B7 (hydroxysteroid 17-beta dehydrogenase 7)
- IDH1 (isocitrate dehydrogenase (NADP(+)) 1)
- IDI1 (isopentenyl-diphosphate delta isomerase 1)
- IGFBP3 (insulin like growth factor binding protein 3)
- INSIG1 (insulin induced gene 1)
- ITM2A (integral membrane protein 2A)
- KLF2 (KLF transcription factor 2)
- LCN2 (lipocalin 2)
- LDLR (low density lipoprotein receptor)
- LIPG (lipase G, endothelial type)
- LPIN1 (lipin 1)
- LSS (lanosterol synthase)
- ME1 (malic enzyme 1)
- MSMO1 (methylsterol monooxygenase 1)
- MVP (major vault protein)
- NEU1 (neuraminidase 1)
- NPC2 (NPC intracellular cholesterol transporter 2)
- NQO1 (NAD(P)H quinone dehydrogenase 1)
- NSDHL (NAD(P) dependent 3-beta-hydroxysteroid dehydrogenase NSDHL)
- PHLDA1 (pleckstrin homology like domain family A member 1)
- PHYH (phytanoyl-CoA 2-hydroxylase)
- PLAAT3 (phospholipase A and acyltransferase 3)
- PLSCR3 (phospholipid scramblase 3)
- QPCT (glutaminyl-peptide cyclotransferase)
- RHOV (ras homolog family member V)
- S100A11 (S100 calcium binding protein A11)
- S100A4 (S100 calcium binding protein A4)
- S100P (S100 calcium binding protein P)
- SC5D (sterol-C5-desaturase)
- SCD (stearoyl-CoA desaturase)
- SERPINE2 (serpin family E member 2)
- SFRP1 (secreted frizzled related protein 1)
- SLC12A2 (solute carrier family 12 member 2)
- SLC1A1 (solute carrier family 1 member 1)
- SQLE (squalene epoxidase)
- SQSTM1 (sequestosome 1)
- STK39 (serine/threonine kinase 39)
- TCF7L2 (transcription factor 7 like 2)
- TM7SF2 (transmembrane 7 superfamily member 2)
- TP53 (tumor protein p53)
- TSPAN13 (tetraspanin 13)
- TUBA1A (tubulin alpha 1a)
- TXNIP (thioredoxin interacting protein)
- UCP2 (uncoupling protein 2)
- VAT1 (vesicle amine transport 1)
- VCAN (versican)
- WIPI1 (WD repeat domain, phosphoinositide interacting 1)

Down-regulated or lower (53):
- ASPN (asporin)
- PFN2 (profilin 2)
- HOXB7 (homeobox B7)
- HOXC10 (homeobox C10)
- KIF14 (kinesin family member 14)
- PRAME (PRAME nuclear receptor transcriptional regulator)
- COL3A1 (collagen type III alpha 1 chain)
- TCL1A (TCL1 family AKT coactivator A)
- TYMS (thymidylate synthetase)
- HOXB6 (homeobox B6)
- POSTN (periostin)
- LITAF (lipopolysaccharide induced TNF factor)
- WDR7 (WD repeat domain 7)
- KRT5 (keratin 5)
- TOP2A (DNA topoisomerase II alpha)
- DNASE1L3 (deoxyribonuclease 1L3)
- CRIM1 (cysteine rich transmembrane BMP regulator 1)
- LHX2 (LIM homeobox 2)
- FZD10 (frizzled class receptor 10)
- KRT23 (keratin 23)
- PPIC (peptidylprolyl isomerase C)
- EPAS1 (endothelial PAS domain protein 1)
- VGLL4 (vestigial like family member 4)
- SUZ12 (SUZ12 polycomb repressive complex 2 subunit)
- IGHM (immunoglobulin heavy constant mu)
- PLK1 (polo like kinase 1)
- HSPD1 (heat shock protein family D (Hsp60) member 1)
- KLF4 (KLF transcription factor 4)
- SPRED2 (sprouty related EVH1 domain containing 2)
- AUTS2 (activator of transcription and developmental regulator AUTS2)
- DEPP1 (DEPP autophagy regulator 1)
- SULF1 (sulfatase 1)
- CRELD2 (CRELD disulfide isomerase 2)
- RTN1 (reticulon 1)
- KRT17 (keratin 17)
- RAD21 (RAD21 cohesin complex component)
- PRPF4 (pre-mRNA splicing tri-snRNP complex factor PRPF4)
- EPHA3 (EPH receptor A3)
- NEFH (neurofilament heavy chain)
- SMC4 (structural maintenance of chromosomes 4)
- IFI44L (interferon induced protein 44 like)
- ENPP2 (ectonucleotide pyrophosphatase/phosphodiesterase 2)
- BUB1 (BUB1 mitotic checkpoint serine/threonine kinase)
- PCK1 (phosphoenolpyruvate carboxykinase 1)
- VDAC1 (voltage dependent anion channel 1)
- PDLIM1 (PDZ and LIM domain 1)
- DCN (decorin)
- IGL (immunoglobulin lambda locus)
- BLNK (B cell linker)
- STMN1 (stathmin 1)
- OLFM1 (olfactomedin 1)
- ZFP36L2 (ZFP36 like 2 zinc finger CCCH-type)
- QKI (QKI, KH domain containing RNA binding)
